Gene list: CPC006 HT29 24H-mln4924-11.1
Species: Homo sapiens
Database: Enrichr library LINCS L1000 Chem Pert
Set type: genes differentially expressed after treatment with a drug or compound
Resource: https://clue.io/

Up-regulated or higher (182):
CNMD, P4HTM, CAT, LAMB4, TNFAIP8, CFH, BBX, ARID4B, ARPC2, ADCYAP1, KDM5A, GP9, MBTPS1, LIMK1, ITCH, PNMA2, DCTD, TBC1D1, CLN3, OR2J3, RABL6, CCR9, CASP1, PTPN22, RHOV,
GTF2H3, FAM131B, CENPS, HMX1, BIRC2, HEBP1, EFR3A, ATXN2L, ANKRD12, F11R, ERG, POU4F2, IQCH, CCDC106, TMEM231, ANKRA2, PRDM5, SIGLEC8, APOBEC3G, SYNGR3, CREB1, RBPMS, NFATC3, BAP1, DLEC1,
COCH, EDEM3, WASHC4, BCAT2, POLD4, KRT31, JPT2, PLEKHH3, TM2D3, AASS, CACYBP, MARS1, DDX28, CASQ1, PPIL2, DDX31, POU3F2, CRBN, PKP3, XYLB, CDH15, C11orf71, BTD, CEP76, HLF,
CD81, EP300, NKAPD1, ARHGEF3, ALDOB, HINT1, CILP, ASIC2, POP4, BCL10, CMAS, ATP2B1, ERGIC3, DCAF11, ZNF365, ATP11A, COX7C, HLTF, CEP68, ARHGEF15, GRM1, IGLV6-57, CCKAR, CEP72, F13B,
PRCP, NPR2, COL1A1, SPICE1, VAV3, TFDP2, WFDC8, CHMP1B, ENSA, SH3BP5, LSM14A, OGT, ALDH3A1, CDHR1, BCKDK, ATG9A, CLU, KCNJ12, HAX1, SPDL1, PREPL, TCERG1, GJB5, CAV1, CPD,
FCER2, HBB, HNRNPAB, TCF12, CLN8, DNASE1L2, ATP2A3, AK2, CAPZA2, YME1L1, ITPK1, ACTG1, YIPF1, NMT1, AKR1B1, HNF4G, ARHGEF6, CDH10, TANK, GPC4, NALF2, ANXA2P2, RAP1GAP, DNAI2, KLK8,
KBTBD2, AP2S1, MPIG6B, DDX60, APOOL, HSPH1, TG, GAP43, LOXL1, ZNF839, ERLIN1, H4C6, MVB12B, HSPG2, PATJ, GATM, APOE, LYRM1, RNH1, SPACA9, ITPR1, SPIDR, DTNA, PTPN18, LDB1,
PAX4, GABRB3, CNPY2, ARHGAP28, KPNB1, NRXN2, GNG5

Down-regulated or lower (185):
ADAM20, CD44, RPN1, MBNL1, EIF1, H2BC8, BBS9, CLCNKB, STX4, DAXX, FPGT, GPATCH8, ARFGAP1, CD40, P4HA2, CORO1A, CALM3, FBXO42, DHX38, CEP57, CTAG2, CSNK1A1, DKC1, CLASP2, CLEC5A,
HHEX, DTNA, ANPEP, CASP2, RRN3, NHLRC2, AKR1C4, LHFPL6, TJP1, FERMT2, SKP1, APOC1, OXCT1, HNRNPL, ZNHIT6, CREBBP, CNOT4, ASPM, GFER, APBB2, CDK1, FPR1, FBN1, GTF2A1, GOLGA7,
LBP, AKR1C1, BLOC1S1, ASB1, KYAT3, FRMPD4, HROB, NFIL3, CHL1, PCM1, SCARB1, RPS6KA1, CLN3, DBI, ZNF783, ELF4, ZNHIT2, HPN, CYB5R4, ARHGAP26, ZMYM2, LRRC41, CLDN18, IL1R1, BTN3A1,
HPRT1, BBIP1, FMO6P, RIGI, EDA, CPNE6, ID2, DOK2, CHKA, HDGFL3, GNLY, EPOR, ABCF3, GRB14, DHRS2, ZWILCH, PSMG1, EFCAB14, FEM1B, COL4A3, RBM6, IHH, ABHD5, CPOX, ITGBL1,
EFNA4, GRHPR, GABBR2, ATXN7L1, TBC1D31, OXSM, FADS1, FER, SUGCT, CD84, CD4, EML3, LZTS1, PPP1R17, BUB1B, ARMC9, NOS3, CRB1, FOXK2, KNOP1, AURKA, ZNF79, CYP2A7P1, CTTN, CDK10,
HSPA1A, AP1S1, AMOT, SMNDC1, ANKRD1, FHL1, TMEM242, IKBKB, ECEL1, DDX54, DDR1, CCR1, FASTKD2, DPY19L2P2, CLCA1, CCNC, ITGB5, ANXA2P3, ADD3, ABHD2, CALHM2, ATP6V0A2, GAP43, ALDH6A1, TRIB1,
MAGI1, GAPDH, PAICS, ICAM3, AMACR, FAM193A, PRKACA, TENT4A, CAPRIN2, BLK, CDC27, SHB, HESX1, DNPH1, ERBB2, QTGAL, CEP164, ARPP19, NUP133, THAP11, OTOF, BEX4, H2AC25, FTSJ1, ADAMTS2,
CTNNA1, ELAVL1, DDX6, PTGS1, HAUS6, BNIP3L, CNTNAP1, FN1, CCNH, POLG2
